BRD-K34886590
Homo sapiens, Harmonizome dataset LINCS L1000 CMAP Chemical Perturbation Consensus Signatures

Set type: small molecule perturbation
Association: gene-small molecule associations by differential expression of gene following small molecule perturbation
Measurement: gene expression by L1000 assay

Increased expression (52):
XIC, ARR3, CHRNA2, KDM5C, CHRNA10, TMPRSS11D, NPEPL1, MMP12, MIR124-1HG, TCAP, STAT5B, IGSF9B, SPTB, IKBKE, PRY, MYL3, DAXX, SLC5A5, PSMD9, PTPRCAP, TMPRSS5, NAB2, GPBP1L1, CERS4, BICDL1,
SLC6A6, GRM1, SHC3, BIRC7, CCL24, TNFSF8, RAPGEFL1, THAP11, INHA, CNR2, LY96, LINC00652, ETS2, CD68, PPP6R2, TFDP3, PLA2G2D, ADH5, ARHGAP5, PNLIPRP1, HMG20A, PZP, CLCA1, SPRR2B, DST,
SERPINB4, TTC22

Decreased expression (66):
RPS4Y1, FGFR2, CDC42SE1, IFNA2, OR7A10, DDX39A, TOPBP1, ZNF141, DPY19L1P1, HOXB8, CCL23, JHY, CDC42, EIF1AY, HSD17B10, SRSF6, DDX3Y, CDH16, ZNF234, RHOG, INAVA, PPT1, PCDHA6, SCGB2A2, PLK1,
ZBTB33, KDM5D, PRKY, EPS15L1, GCM2, TCP11L1, CHAF1A, ZNF415, GLRA3, MFAP5, PMS1, IRAK3, COL9A2, CDY1, TNIP1, IFNA5, ALMS1, TMPRSS4, HEATR1, TDRKH, ZNF214, CNOT9, PCNA, RPGRIP1L, AGPAT5,
PTH, TTTY15, NLGN4Y, TRMT9B, ZNF460, MSH4, CEP290, DEGS1, CCL15, MTM1, RAB11FIP2, SLC25A36, GNRH1, LIPF, GABRG3, FRZB
